CPC011 VCAP 24H-BRD-K52080565-10.0
Homo sapiens, Enrichr library LINCS L1000 Chem Pert

Set type: genes differentially expressed after treatment with a drug or compound
Resource: https://clue.io/

Up-regulated or higher (141):
AAGAB, AAK1, ABI2, ACSL5, ACTL7B, ADAM28, ADCYAP1, ADH5, ADRA2A, AIRIM, AMDHD2, ANKRA2, APBA1, APBB2, APOE, ARFIP1, ARHGAP35, ARHGEF3, ARID5B, ATF7IP, ATN1, ATP11B, ATP2A2, ATP6V0E1, ATRX,
AZI2, BABAM2, BAIAP2, BARX2, BRD3OS, C5, C6orf47, CACNA1D, CACNA2D2, CACNA2D3, CALM1, CAPN6, CAPZB, CASP6, CCDC144A, CCNA2, CCR1, CD84, CEBPD, CFH, CHEK1, CHEK2, CLCN7, CLSPN, CNKSR1,
CST8, CTBP2, CYP2R1, DCUN1D4, DDIT4, DGKE, DHX9, DICER1, DIMT1, DMWD, DNAH17, DOCK6, DPM2, DR1, DTX3, DUSP2, DYNLL1, EDEM3, EED, EFCAB11, EHD1, EIF1AX, EN2, EPAS1, EPN2,
ERG, EZH1, F11R, FAM168B, FBN1, FERMT2, FLNA, FN1, FOXG1, FZD1, GK2, GLP1R, GLRX5, GPR161, GRB10, GRM4, GRN, GTF2F1, HCRTR2, HDAC1, HEXA, HLF, HNRNPDL, HPRT1, HSD17B6,
IDUA, IFNA2, JPT2, KAT6A, KIR2DS2, LSM14A, MARS1, ME2, MNAT1, MOG, MTCL1, NCK2, NFE2L2, NFYA, NIPSNAP1, NKAPD1, NOL3, NOTCH1, NPRL3, NUP210, P2RY13, PAFAH1B1, PKP3, PLS1, PRB1,
PRDX3, PRKAG2, PROS1, PTPN2, PTPRB, RAD54L2, RASGRF1, SHTN1, SORBS3, SOS2, TOPBP1, TRAPPC11, TRAPPC6A, WSB1, ZNF451, ZWILCH

Down-regulated or lower (236):
CPNE6, IL27RA, OXCT1, HGF, ATP6V0A1, NPR2, ETV7, IFRD1, TPD52L2, ELP1, COX5B, AMD1, HPCA, CABIN1, MYL9, ARHGEF10, INAVA, DLGAP1, CHD9, ANKHD1, H2AZ2, ARSD, IL1B, BCAR3, ECPAS,
CLK4, COA1, COX6B1, DENR, IKBKE, ADAM5, CES1, BCKDHB, RXYLT1, CLDN9, ATG2B, FOLR3, GK, GTPBP4, CTTN, AMBRA1, EID1, GPATCH3, CCNC, GFI1B, SPTAN1, COL5A1, AKT1, NUP133, DEGS1,
FERMT2, LSR, BCAP29, PSMG1, FGF18, FUBP1, ARL1, FGFR2, IKBKB, ATP6V1D, GUCY1A2, OPLAH, DCAKD, ADCY1, LINC00652, PLEKHH3, C6orf62, APPBP2, DIPK2B, ADH1B, BCL6, H2AC8, PTPRC, COL4A6, CHRNA4,
CD86, APRT, ARHGDIB, EIF1, CNOT3, ASB1, DOK4, ANKRD36BP2, EED, SNCA, CDC16, DDX17, SYNGR3, KIFBP, GUCA2B, ATP8B4, ESRRA, COIL, AGGF1, HSPA1A, C2CD2, ALOX12, TEAD3, KDSR, CRYBB1,
PSME2, HPGDS, GFPT1, APBB2, DCTN3, GABRR2, STAT5B, TIMM17B, ATP6V0A2, ABHD2, UBE3B, LHX1, ARPP19, ZMYM2, ATP8B2, HNRNPC, RRP8, UBE3C, TRAPPC13, BAD, GNAI1, PIP4K2B, CHIC2, DSP, AP2B1,
CAPZB, COASY, ACTR5, KIAA0319L, KIR3DL1, ITGB5, H2AC6, DBN1, ACTN4, CPLANE1, EGFR, TSLIG2, AURKA, CHST3, DOP1A, ANO10, HHLA1, GRK3, RPL39L, ATP6V0A4, RBM15B, EPHA4, CAPN2, HS6ST1, RBM6,
IFI44L, GABRG2, CCPG1, CNGB3, CRYZ, JMJD6, HMGCS1, TCEA2, CHKB, PRKACA, CPSF7, FUT2, CES3, AP1M2, GPX7, GZMH, FOLH1, BICD2, ARHGAP26, NALF2, FXYD7, EXOSC4, CDKN2D, KAT8, HAUS6,
GPM6B, H2AC4, CDC14A, CETN3, FHL1, MAPRE3, CNOT4, ADI1, CHRNA2, SATB1, ASGR2, ARMCX5, SACK1E, GM2A, C7, STK25, CCKBR, ANGPTL4, ARF1, ASS1, CD164, AP1S1, PRR5, CD320, CD33,
CDKL5, ITIH3, HLA-DRA, CD47, CRK, CIAO3, H2BC5, APAF1, ATP5MJ, SMNDC1, ARAP3, FTSJ1, GART, ZC2HC1C, ELK4, GRID2, PCLAF, ATRN, BTF3P11, SNHG20, TGFBR2, GNB3, ADM, ADGRE3, HROB,
ARMC8, GRN, DUSP3, PTPRK, CASP7, BMP1, CRNN, ANKRD34C, ACTB, AMH, CNTLN
